Organism: Homo sapiens
Source: Enrichr library LINCS L1000 Chem Pert
Set type: genes differentially expressed after treatment with a drug or compound
Resource: https://clue.io/

Up-regulated or higher (115):
ACTG1, ADCY2, ADCYAP1, ADH5, AKR1C2, ANP32A, APAF1, APEH, APOC4, APOE, ARHGEF7, ARID5A, ASRGL1, ASS1, ATF4, ATP11B, ATP2B1, B9D2, BTF3P11, C11ORF48, C1QA, C1QB, C2CD5, C5, CA14,
CACNG5, CALCRL, CARMIL1, CBLL1, CCDC106, CCDC144A, CCL25, CD33, CDH3, CDHR1, CEP76, CFAP410, CFH, CHRNA9, CIB2, CNTN1, COL8A2, CPA4, CPED1, CPS1, CZIB, DCAF10, DDX23, DNAH9, DNAJB1,
DNMT3L, DPM2, DRD2, DSE, DYNC2LI1, EDA, EHD2, EIF3A, EPHA3, EPN2, EPOR, EPS8L1, ERLIN1, EZH1, FAM13B, FBXL12, FERRY3, FOXF1, FSCN1, GREM2, GTPBP1, GTSE1, GZMA, HCRTR2, HDAC1,
HSD17B11, INTS3, JUN, KIAA0753, KXD1, LILRB3, MAIP1, MPIG6B, MTNAP1, NOP14-AS1, PCDH7, PKP3, PLS1, POLE2, PPARG, PRKAG2, PTK2B, RFC2, RRP8, SMC1A, SNCA, SORBS3, SSBP2, STUM, STXBP2,
TCERG1, TRIM13, UBQLN2, UNC93B1, VAV3, VWA7, WDR26, ZNHIT1, ZP2, ZPBP, ZRSR2, ZSCAN12, ZSCAN16, ZYX, ZZEF1

Down-regulated or lower (32):
- ALDH9A1 (aldehyde dehydrogenase 9 family member A1)
- ALDOA (aldolase, fructose-bisphosphate A)
- ALX3 (ALX homeobox 3)
- ANK2 (ankyrin 2)
- ATP2A3 (ATPase sarcoplasmic/endoplasmic reticulum Ca2+ transporting 3)
- ATP8B2 (ATPase phospholipid transporting 8B2)
- BCL6 (BCL6 transcription repressor)
- CACNA1I (calcium voltage-gated channel subunit alpha1 I)
- CARS2 (cysteinyl-tRNA synthetase 2, mitochondrial)
- CLDN11 (claudin 11)
- CLEC1B (C-type lectin domain family 1 member B)
- CLINT1 (clathrin interactor 1)
- COPB2 (coat protein complex I subunit beta 2)
- CTTN (cortactin)
- DCAF7 (DDB1 and CUL4 associated factor 7)
- DCAF8 (DDB1 and CUL4 associated factor 8)
- DDX47 (DEAD-box helicase 47)
- EGFR (epidermal growth factor receptor)
- GMDS (GDP-mannose 4,6-dehydratase)
- GNAS (GNAS complex locus)
- GRM1 (glutamate metabotropic receptor 1)
- HOXB8 (homeobox B8)
- HROB (homologous recombination factor with OB-fold)
- ITCH (itchy E3 ubiquitin protein ligase)
- JMJD7 (jumonji domain containing 7)
- KCNJ16 (potassium inwardly rectifying channel subfamily J member 16)
- KLHL20 (kelch like family member 20)
- LDAH (lipid droplet associated hydrolase)
- LINC01565 (long independently transcribed non-coding RNA 1565)
- LRPAP1 (LDL receptor related protein associated protein 1)
- PRMT8 (protein arginine methyltransferase 8)
- TEAD3 (TEA domain transcription factor 3)

Set: CPC006 HT29 6H-ro 28-1675 ?-160.0
